BRD-K09549677_-666_HEPG2_6.0_h_10.0_um
Homo sapiens, Harmonizome dataset LINCS L1000 CMAP Signatures of Differentially Expressed Genes for Small Molecules

Set type: small molecule perturbation
Association: gene-small molecule associations by differential expression of gene following small molecule perturbation
Measurement: gene expression by L1000 assay

Increased expression (51):
RAB38 NPC1 GUSBP3 BEX1 MDK SHC1 HMGCR ELAPOR1 VCAN VAT1 RCBTB2 MLPH ATP6V1A SORBS3 SLC7A11 PLXNC1 NUPR1 TPD52 RNASE4 LEF1 F5 HOXC6 H1-0 AKR1C3 COA1
CD36 HNMT C4BPA FGG CCR2 ERBB2 1060P11.3 CCR1 FADS1 ACSL1 RASGRP1 LY96 HPN SULT1C2 RAP1GAP DDIT4 MSX1 SCGB1D2 TLR4 SERPINA5 PLAC8 ALCAM SORBS2 HOXB6 MYO10
MAGED1

Decreased expression (43):
ACTG2 ANXA3 AQP3 AREG ASS1 CCN1 CD24 CSRP1 CTPS1 DDX21 DNAJA1 DNAJB1 EFEMP1 FGFR3 GBP1 HACD1 HSPA6 IER3 IER5 IGFBP7 KRT17 KRT19 MAT2A MCAM NR4A2
PFKFB3 PFKP PLA2G2A PLN PNP RPL37A SAT1 SIK1 SOX4 SRSF6 SYNM TAGLN TFPI2 TMOD1 TRIM29 TUBB4B UGCG VAMP8
